Organism: Homo sapiens
Source: Harmonizome dataset Tahoe Therapeutics Tahoe 100M Perturbation Atlas
Set type: drug perturbation
Association: gene-drug perturbation associations by differential expression of gene following drug perturbation
Measurement: gene expression by RNA-seq

Increased expression (100):
GAPDH, NAMPT, SLC2A3, NPM1, PABPC1, ELL2, DNAJC5, HSP90B1, RPS6, QKI, DDIT4, CANX, ZNF292, SERPINE1, P4HA1, RTN4, WDR45B, ADAM9, RHEB, HSPA5, S100A6, COG5, PCBP2, RABGEF1, HELZ,
HILPDA, MATR3, HSP90AB1, HMGA1, CSDE1, PALM2AKAP2, KMT2E, COL5A2, USP15, NAP1L1, ELF3, GOLGA4, FAM162A, KHDC4, PARP8, TOP2A, SLIT2, UBR5, FN1, RPS12, NAV1, SET, ECPAS, KMT2C, HNRNPU,
EGLN1, EIF3A, BCLAF1, PNISR, RPS27A, ASPH, YBX3, SLC25A37, NUP58, ENAH, TNKS, ACTR3, IFRD1, NUCKS1, MXI1, SPARC, PDK3, RLF, PSMD14, SSBP2, SEC63, MORF4L1, TNFAIP3, BTAF1, PIAS1,
RNF145, KHDRBS1, EIF1, TAF1D, KIF5B, SRSF11, DHX9, TOP2B, RPL8, UBA6, ARRDC3, ANKRD28, PPP1R15A, ZC3H11A, HSP90AA1, RORA, ANO6, POTEF, HOOK2, HNRNPA1, GBE1, DST, P4HB, ASCC3, BZW1

Decreased expression (100):
- LMO7 (LIM domain 7)
- MGAT5 (alpha-1,6-mannosylglycoprotein 6-beta-N-acetylglucosaminyltransferase)
- PITPNC1 (phosphatidylinositol transfer protein cytoplasmic 1)
- SEMA3C (semaphorin 3C)
- GRB10 (growth factor receptor bound protein 10)
- BACE2 (beta-secretase 2)
- EGFR (epidermal growth factor receptor)
- PDE4D (phosphodiesterase 4D)
- AGAP1 (ArfGAP with GTPase domain, ankyrin repeat and PH domain 1)
- SAMD4A (sterile alpha motif domain containing 4A)
- CEMIP (cell migration inducing hyaluronidase 1)
- MMAB (metabolism of cobalamin associated B)
- ITGA2 (integrin subunit alpha 2)
- MUC16 (mucin 16, cell surface associated)
- KIF13B (kinesin family member 13B)
- CD55 (CD55 molecule (Cromer blood group))
- STAT1 (signal transducer and activator of transcription 1)
- AK1 (adenylate kinase 1)
- METTL15 (methyltransferase 15, mitochondrial 12S rRNA N4-cytidine)
- TMEM165 (transmembrane protein 165)
- INTS6 (integrator complex subunit 6)
- VIM (vimentin)
- ZNF638 (zinc finger protein 638)
- WASF2 (WASP family member 2)
- CYP3A5 (cytochrome P450 family 3 subfamily A member 5)
- IGF2 (insulin like growth factor 2)
- PRKCA (protein kinase C alpha)
- ESYT2 (extended synaptotagmin 2)
- DLG1 (discs large MAGUK scaffold protein 1)
- TMPRSS4 (transmembrane serine protease 4)
- MAML2 (mastermind like transcriptional coactivator 2)
- RPS6KA3 (ribosomal protein S6 kinase A3)
- SVIL (supervillin)
- MUC13 (mucin 13, cell surface associated)
- MYO1E (myosin IE)
- CDCP1 (CUB domain containing protein 1)
- TRIP12 (thyroid hormone receptor interactor 12)
- CEACAM5 (CEA cell adhesion molecule 5)
- RIGI (RNA sensor RIG-I)
- LAMB3 (laminin subunit beta 3)
- KYNU (kynureninase)
- PARD3 (par-3 family cell polarity regulator)
- ABHD17C (abhydrolase domain containing 17C, depalmitoylase)
- PSD3 (pleckstrin and Sec7 domain containing 3)
- SEMA4B (semaphorin 4B)
- SLMAP (sarcolemma associated protein)
- BPTF (bromodomain PHD finger transcription factor)
- SLTM (SAFB like transcription modulator)
- TBC1D22A (TBC1 domain family member 22A)
- CEACAM6 (CEA cell adhesion molecule 6)
- ANTXR2 (ANTXR cell adhesion molecule 2)
- SEC31A (SEC31 homolog A, COPII component)
- WSB1 (WD repeat and SOCS box containing 1)
- PMEPA1 (prostate transmembrane protein, androgen induced 1)
- CSTB (cystatin B)
- PLCB1 (phospholipase C beta 1)
- BIRC6 (baculoviral IAP repeat containing 6)
- ATP2C2 (ATPase secretory pathway Ca2+ transporting 2)
- NCOR2 (nuclear receptor corepressor 2)
- HLA-B (major histocompatibility complex, class I, B)
- ITCH (itchy E3 ubiquitin protein ligase)
- SSH2 (slingshot protein phosphatase 2)
- CRADD (CARD and death domain containing adaptor protein)
- FNDC3B (fibronectin type III domain containing 3B)
- NIPBL (NIPBL cohesin loading factor)
- DENND1A (DENN domain containing 1A)
- PTPN12 (protein tyrosine phosphatase non-receptor type 12)
- LRRFIP1 (LRR binding FLII interacting protein 1)
- GPCPD1 (glycerophosphocholine phosphodiesterase 1)
- SPNS2 (SPNS lysolipid transporter 2, sphingosine-1-phosphate)
- BCAS3 (BCAS3 microtubule associated cell migration factor)
- IFIT3 (interferon induced protein with tetratricopeptide repeats 3)
- PICALM (phosphatidylinositol binding clathrin assembly protein)
- SLC7A2 (solute carrier family 7 member 2)
- BBX (BBX high mobility group box domain containing)
- ZSWIM6 (zinc finger SWIM-type containing 6)
- CNKSR3 (CNKSR family member 3)
- MCU (mitochondrial calcium uniporter)
- TCF7L2 (transcription factor 7 like 2)
- SCLT1 (sodium channel and clathrin linker 1)
- MBD5 (methyl-CpG binding domain protein 5)
- ATOSA (atos homolog A)
- MAP7 (microtubule associated protein 7)
- LRCH3 (leucine rich repeats and calponin homology domain containing 3)
- RAB11FIP1 (RAB11 family interacting protein 1)
- IGF1R (insulin like growth factor 1 receptor)
- AKAP13 (A-kinase anchoring protein 13)
- NALF1 (NALCN channel auxiliary factor 1)
- ISG15 (ISG15 ubiquitin like modifier)
- SHB (SH2 domain containing adaptor protein B)
- PKP4 (plakophilin 4)
- LAMC2 (laminin subunit gamma 2)
- CD46 (CD46 molecule)
- HNRNPA2B1 (heterogeneous nuclear ribonucleoprotein A2/B1)
- CATSPERB (catsper channel auxiliary subunit beta)
- ATXN1 (ataxin 1)
- CAPN2 (calpain 2)
- FBXL20 (F-box and leucine rich repeat protein 20)
- NDRG1 (N-myc downstream regulated 1)
- CDK5RAP2 (CDK5 regulatory subunit associated protein 2)

Gene set: Fedratinib (hydrochloride hydrate)_NCI-H2122
Fedratinib (hydrochloride hydrate) perturbation in NCI-H2122 cell line (Tahoe Therapeutics)
